# CPC006 A549 6H-pp-110-22.2

Organism: Homo sapiens
Source: Enrichr library LINCS L1000 Chem Pert
Set type: genes differentially expressed after treatment with a drug or compound
Resource: https://clue.io/

Up-regulated or higher (74):
- ABI2 (abl interactor 2)
- ADCY3 (adenylate cyclase 3)
- ADCY9 (adenylate cyclase 9)
- ADORA3 (adenosine A3 receptor)
- AGK (acylglycerol kinase)
- ALPG (alkaline phosphatase, germ cell)
- AMFR (autocrine motility factor receptor)
- APRT (adenine phosphoribosyltransferase)
- ARL6IP4 (ARF like GTPase 6 interacting protein 4)
- ATAD2 (ATPase family AAA domain containing 2)
- ATP2C1 (ATPase secretory pathway Ca2+ transporting 1)
- ATP9A (ATPase phospholipid transporting 9A)
- BABAM1 (BRISC and BRCA1 A complex member 1)
- BIRC2 (baculoviral IAP repeat containing 2)
- C2CD2L (C2CD2 like)
- CALU (calumenin)
- CAPN1 (calpain 1)
- CAPN10 (calpain 10)
- CAV2 (caveolin 2)
- CBLL1 (Cbl proto-oncogene like 1)
- CCT6A (chaperonin containing TCP1 subunit 6A)
- CCT8L2 (chaperonin containing TCP1 subunit 8 like 2)
- CDC42BPA (CDC42 binding protein kinase alpha)
- CLEC4A (C-type lectin domain family 4 member A)
- COPS8 (COP9 signalosome subunit 8)
- CUL5 (cullin 5)
- DACT1 (dishevelled binding antagonist of beta catenin 1)
- DGAT1 (diacylglycerol O-acyltransferase 1)
- DNM1L (dynamin 1L)
- EDEM1 (ER degradation enhancing alpha-mannosidase like protein 1)
- EHD2 (EH domain containing 2)
- EI24 (EI24 autophagy associated transmembrane protein)
- EIF1AX (eukaryotic translation initiation factor 1A X-linked)
- EPOR (erythropoietin receptor)
- ESM1 (endothelial cell specific molecule 1)
- FAM182B (family with sequence similarity 182 member B)
- FOXN3 (forkhead box N3)
- FRS2 (fibroblast growth factor receptor substrate 2)
- FUBP1 (far upstream element binding protein 1)
- GABBR2 (gamma-aminobutyric acid type B receptor subunit 2)
- GABRA4 (gamma-aminobutyric acid type A receptor subunit alpha4)
- GAR1 (GAR1 ribonucleoprotein)
- GCLC (glutamate-cysteine ligase catalytic subunit)
- GNG5 (G protein subunit gamma 5)
- GPER1 (G protein-coupled estrogen receptor 1)
- GTF2H3 (general transcription factor IIH subunit 3)
- H3C3 (H3 clustered histone 3)
- HERC5 (HECT and RLD domain containing E3 ubiquitin protein ligase 5)
- HK1 (hexokinase 1)
- HRH3 (histamine receptor H3)
- HYAL4 (hyaluronidase 4)
- IDH2 (isocitrate dehydrogenase (NADP(+)) 2)
- ITGB5 (integrin subunit beta 5)
- ITGB6 (integrin subunit beta 6)
- KAT2B (lysine acetyltransferase 2B)
- KRT10 (keratin 10)
- MAPKBP1 (mitogen-activated protein kinase binding protein 1)
- MAPRE3 (microtubule associated protein RP/EB family member 3)
- NPHP4 (nephrocystin 4)
- PDLIM2 (PDZ and LIM domain 2)
- PPP2R5B (protein phosphatase 2 regulatory subunit B'beta)
- PROS1 (protein S)
- PTBP2 (polypyrimidine tract binding protein 2)
- PTGES (prostaglandin E synthase)
- RAC2 (Rac family small GTPase 2)
- RBM6 (RNA binding motif protein 6)
- SHB (SH2 domain containing adaptor protein B)
- SORBS3 (sorbin and SH3 domain containing 3)
- SPAG7 (sperm associated antigen 7)
- SYK (spleen associated tyrosine kinase)
- TCF12 (transcription factor 12)
- VCAM1 (vascular cell adhesion molecule 1)
- WSB1 (WD repeat and SOCS box containing 1)
- ZWINT (ZW10 interacting kinetochore protein)

Down-regulated or lower (102):
IL21R KLHL21 SMYD3 SLC5A6 CD320 RFX1 CHST3 FAM149B1 DDX6 CCL18 DPP4 EED BSPRY GATA3 ANXA11 HLF CDC27 BBX HSPH1 CDK10 CA12 GTF2E2 MBNL1 XBP1 CCND3
GAPDH CLDN7 BTD ADCY2 HSPG2 SIKE1 DPP6 CNNM3 SH3BP5 QTGAL AK2 ARHGAP25 MELK ARHGEF2 GDF10 DNPH1 GRIN2C AURKA CREBL2 AAK1 ZNF586 PLEKHM1 TNIP1 ARHGAP28 HLTF
HLA-DMA DPH2 SESN1 HS3ST1 ADRB1 FNBP1 SPDL1 CYLD HSP90AB1 BZW1 AKR1B1 ECEL1 BGN CSRP2 BATF FOXO1 DIP2C AP1M2 EGFL6 IGHM SATB1 PTPRF HNRNPAB NREP SSTR3
ABHD2 BDH2 DSCC1 PLXNA1 ARID5B DRAM1 ARMC9 CTBS SMC4 HEBP1 FAIM CILP HOMER2 HADHA EXT2 DLEC1 ADSS2 AHNAK EDEM3 CHI3L1 PKLR APOE LINC01565 RPL18 HFE
CDC40 FTCD
